Organism: Homo sapiens
Source: Enrichr library LINCS L1000 Chem Pert Consensus Sigs
Set type: genes differentially expressed after treatment with a drug or compound
Resource: https://maayanlab.cloud/sigcom-lincs/#/Download

Up-regulated or higher (246):
ACTA2 ADD3 ADRB2 AK4 AKT3 ALOX5AP AOC1 AP1S1 AP1S2 AP3S1 APOC2 ARG1 ARMCX2 ARPC5 ATP5F1C AZIN1 B3GNT2 B4GALT6 BACE2 BAG4 BAMBI BAX BBOX1 BCL2A1 BCL3
BDH2 BIRC3 BTG3 CAMK2N1 CARHSP1 CARMIL1 CCL20 CD58 CD59 CD69 CDC42 CDH2 CDKN1B CEACAM1 CEMIP CFI CGRRF1 CHL1 CIAO2B CKS2 CLDN10 CLDN8 CNIH1 COL6A3 COMMD10
COMMD8 COX5B COX7A2 COX7B CRABP1 CRABP2 CRIPT CSRP2 CST7 CTSG CX3CL1 CXCL1 CXCL12 CXCL2 CXCL3 CXCL5 CXCL6 CXCL8 CYB5A CYB5R4 CYCS DAXX DAZAP2 DCTN4 DEFB4A
DIPK1A DLK1 DMAC2L DNAJB9 DOK5 EAF2 EAPP EIF5 EMP2 ERAP1 ERH ERLIN2 EXOC5 FABP5 FABP7 FAIM FAR2 FCGBP FCGR3B FGFR4 FMO1 FMO2 FZD3 GAS1 GATM
GGH GMFG GNA13 GNG5 GOLGA7 GOLT1B GPM6B GTPBP8 HAL HERC5 HOMER1 HOPX HPRT1 HSBP1 HSDL2 HSPD1 ICAM2 ID4 IER5 IFITM1 IL2RG ITGAE ITGB3BP KCNJ15 LIPA
LSM1 LSM3 LSM5 LYPLA1 MARCKS MATN2 MCTS1 MED21 MEF2C MGAM MIF MRPL33 MRPS33 MT1E MT1F MT1G MT1H MT1HL1 MT1X MT2A MYL12B MYO1B NDUFB5 NEBL NELL1
NES NETO2 NPHS2 NRAS NREP NSG1 NUDT21 NUP37 PADI2 PCYOX1L PDE4B PDZK1IP1 PECR PEX2 PHLDA1 PI3 PIP4K2C PLGRKT PLP1 PLPBP PLS3 PNMA2 POLE2 POLE3 PPBP
PPP1R13B PPP2R3C PRKCH PRODH PRPF4 PSMA6 PSMB9 PSMD10 PSME1 PTGER4 PTX3 RAB11FIP1 RAB8B RAD23B RAP1B RAPGEF5 RASGRP1 RBP1 RCAN1 RGS1 RGS4 RHOC RNF128 RPA3 RPL26
RPL26L1 RPL35 RPL36 RPRD1A RPS26 RPS27L RPS5 RPS6KA2 S100A9 SEC61G SELENOW SERPINA3 SET SLC2A10 SLC2A5 SLC6A14 SMAGP SNRPD2 SPATS2L SPCS1 SPINK5 SRPX2 STAC STAR SUMO3
TCN1 THBD TIMM9 TKTL1 TMEM38B TMEM59 TNFSF10 TREM1 TSPAN31 TUBB2A TXNL1 TYRP1 UBL5 UCHL1 UGCG UQCR11 UQCRH VAMP8 VEGFA VNN1 WWTR1

Down-regulated or lower (247):
MFAP4 PDE4DIP DNAJA3 C1S ZCCHC14 CD40 CLGN MAGEB2 ANKRD11 ADA CD14 GABRE KLC1 FGL2 CCL8 FADS1 SLC1A3 DES AMIGO2 REEP1 CPVL CTSK LDOC1 CP RXRA
NUPR1 LRIG1 ANKRD10 CKB EPCAM GMPR TBL1X ESF1 CBS MCOLN1 SLIT2 TLN1 CDC20 C3 GNAI1 TACC2 SMARCA2 PAXIP1 ZNF217 WWP2 WFDC1 SIK3 KLK2 HLA-DMB GAS6
ARAP1 DGKD TRIB3 COL14A1 CASP8 ADH1B ACSL1 RAMP1 PPFIA1 ACTG2 TGFBI PSMF1 PLA2G7 RAB8A VPREB3 PIP ELF4 ALCAM PAPSS1 TNFRSF1A SNAP25 CHKA PRKCB PLXNA2 ADGRE2
RBM38 CD44 HMOX1 TM9SF3 KRT19 CNPY3 SLC4A2 DOCK4 TNS3 INPP5A MORC2 MAN2A1 ALDH1A1 SH3BP4 GOLIM4 AFF1 SLTM ACADVL GOLPH3 PMP22 MMP2 ALDH2 CXCL9 FBLN2 DAPK1
FHL1 ATP9A EIF3B RPS4Y1 ARID4B PBXIP1 CHERP THAP11 CYP1B1 FBLN1 HLA-DPA1 NIT1 CD9 NPY1R SPG7 LIMCH1 GNG11 PEX11A COL16A1 SMTN AZGP1 ZNF146 CSRP1 PERP HOXB2
SYNM OSR2 BTBD3 TSC22D4 LUC7L3 GAL NUSAP1 RNF130 TPPP3 DENND5A FUT1 SOX9 NVL NELFCD KDM5D APOD CD99 PLN ELAC2 STEAP3 AGR2 SLC7A5 NXN RTN3 NNMT
KLF5 RIN2 EML3 SERPING1 TGFB1 CCND1 NOP2 ARNT2 LUM KCND3 CCS COL4A6 TSC22D1 FASN AXL HSPB8 AKR1C2 KRT18 LAMA5 GNAS RNF6 CHST2 LGR5 MS4A6A MYLK
TNFRSF21 CFD IGHMBP2 KRT7 S100A2 GEM SELENOP IDH3B LY6E EFR3A TPSB2 SEMA3C NKX3-1 ADAMDEC1 MTCL1 MN1 FADS2 SLC29A1 KRT17 KANK2 IRS1 DUSP7 COL4A5 DEGS1 KLF13
FRZB ATP2A2 TNK2 AKT1 SPARCL1 SORBS1 TXNRD1 EDRF1 ROCK2 RTN1 SFN PAFAH1B1 EIF1AY LAP3 AEBP1 TENT4A RUNX1 CES1 PIEZO1 CCL19 RCAN2 TIAM1 DGCR2 MYOF TPSAB1
TES B4GALT3 TIMP1 POLG2 ABCB6 CCDC86 LYZ DSE MYH11 PTP4A3 C1QA RBM26 STK25 STIP1 ITGB1 SORBS2 KLK5 EXT1 HLA-DPB1 KDM7A SLC24A3 TGM2

Gene set: Alizapride
